Organism: Homo sapiens
Source: Enrichr library LINCS L1000 Chem Pert Consensus Sigs
Set type: genes differentially expressed after treatment with a drug or compound
Resource: https://maayanlab.cloud/sigcom-lincs/#/Download

Up-regulated or higher (248):
KRT81, SHISAL1, CLDN7, B4GALT1, KLK6, ITGA5, CIAO3, CD55, LY6D, MCOLN1, BIK, SPRR2B, STUB1, MBD2, PPA1, KLF6, SSR3, TUFT1, MAP1A, SH3YL1, TRIM16, RAB11FIP1, ME2, YPEL5, TCL1A,
CXCL1, TXNRD1, ZNF750, EIF2S3, PFKL, BTG1, IFT57, TPD52, CASP2, ADA, MPO, GOLM1, SPIB, TMPRSS11D, ZIC1, DSG3, BLNK, MISP, TGIF1, FOCAD, CCNF, MMP3, TUBB3, AHNAK2, COL9A3,
GNAI3, SLC26A3, TMEM50B, ELP1, CXCL13, KRT20, SERPINB2, GSR, IGF2BP3, PLEKHJ1, PIM1, SS18, PFN2, TSPO, PSD3, LGALS4, RNASE2, IGFBP6, FGB, KLK11, ELF3, SERPINB3, EFHD1, TUBB4B, PTHLH,
SIK1, FGF9, LCN2, C4BPA, APOBEC3B, TPM2, CST6, KRT23, DUOX2, PDLIM2, CRK, JCHAIN, SH3TC1, MXI1, UGDH, EREG, AKR1B10, CHD7, CSRP1, ADAM9, TP53I3, CHP1, MZT2A, PTK6, EPN2,
LBP, JADE3, FABP5, KIAA0930, CLCA4, EPB41L4B, PTBP3, CLTA, SGPP1, MDM4, ELANE, TM4SF1, ANXA6, NR0B1, EFNA4, POPDC3, EPS8L2, SCEL, TXNDC9, TUBB2A, EZR, DYNLL1, HSPA8, HYAL1, KDM6A,
E2F2, DIPK1A, SPRR1B, DEFB1, KIAA0753, KLF4, BLVRB, S100A8, RHCG, FADS3, GDI2, AZU1, SDC1, IL1R1, UPP1, SLURP1, CST7, SRPX2, VAMP5, CCL13, DDX3X, FAM3C, CEACAM7, PRSS21, GOLGA8A,
KRT13, SERPINB5, DKK1, CEACAM5, CXCL6, RALB, CRCT1, IL33R, AREG, AOC1, DUSP1, HSD17B6, SLC4A1, EMP1, SCGB2A2, SPINK1, PRTN3, ETHE1, ATP6V0D1, KLK13, AQP8, TGFBR2, CLTB, HNRNPL, PRG2,
CLEC3B, CNN2, JUNB, MCL1, UBA1, CD79A, EDN3, KRT15, IPO13, HSPA6, CD19, CEACAM6, JPT1, CDA, IL18, SRGN, VPS28, KRT19, CKS2, S100P, ASPH, GPX2, MAPK1, SPRR3, HMG20B,
CTSG, CD79B, PALLD, ECM1, ANXA11, S100A9, IGFBP1, HSPA2, PLIN3, CALML3, CAMK2N1, KRT16, OPN3, SPRR1A, UBA6, MRPS16, TXN, SNTB1, TMPRSS11E, KLK10, SERPINB1, GCNT3, AVPI1, RAD23B, CRYBG2,
FOXO1, ALOX5AP, ANXA1, IGLL1, PKP1, CLIP2, MZB1, ABCC5, RNASE3, ALDH3A2, DHRS9, FBXO11, CXCL8, ABCC2, ERMP1, GPRC5A, VGLL3, SPOCK1, HMOX1, DICER1, BTBD3, POU2AF1, LAMA2

Down-regulated or lower (247):
ABCC4 ADCY1 ADGRF5 AGR2 AHR AK4 AKAP1 AKAP8 ALDH2 AMIGO2 ANOS1 AQP1 ARMCX1 ATP1A1 BCAM BEX3 BEX4 BTN3A3 C3 CA2 CADM1 CCL19 CCL2 CCR5 CD2
CD200 CD300A CD36 CD53 CD74 CD93 CDC14B CDC42EP3 CDH5 CDH6 CDK4 CFB CFI CHI3L1 CHRDL1 CHST15 CLDN10 CLEC4A CLEC7A CPE CREB1 CST3 CX3CR1 CXCL10 CXCL9
DCHS1 DCLK1 DDX3Y DHCR7 DKK3 DLD DMBT1 DNAJA3 DNAJB6 DOCK4 DPYSL2 DYNC1LI2 EBAG9 EFNB2 EIF1AY ENO2 ENPP1 EPHA3 EPS8 ERBB4 FASN FBP1 FGF13 FGFR3 FHL1
FILIP1L FLT1 FN1 FRY FRZB FZD4 FZD6 G0S2 GALNT6 GBP2 GIMAP4 GIMAP5 GIMAP6 GMPR GPR65 GPRC5B GPX3 GSDMB GTPBP8 GUCY1A1 HERC5 HEY1 IARS2 ID4 IDO1
IFI44 IFI44L IFITM1 IFRD2 IGF1 IGFBP5 IL10RA IL7R ITM2A KCNJ2 KCNJ8 KCTD14 KDM5D KIF14 KRT5 LAMC1 LAMP3 LAP3 LDLRAD4 LDOC1 LGALS2 LGALS3 LGALS3BP LPAR6 LRRN3
LST1 LTF LXN LY6E LY86 LYN LYZ MAF MAMLD1 MARCKSL1 MDK MEIS2 METTL1 MID1 MLPH MMP9 MN1 MPPED2 MRPS2 MS4A4A MSMO1 MSN MXRA5 MYL6B NANOG
NEO1 NID1 NME4 NPDC1 NPY NR1H2 NR2F2 NTRK2 NUCB1 PDGFC PDLIM3 PER3 PHF1 PKD2 PLEKHA5 PLPP1 PLPPR4 PLVAP PLXDC1 PODXL PPP1R16B PRKAR2B PRKCH PRKCQ PTGIS
PTN PTP4A3 PTPRN2 QKI QPRT RAD23A RAMP3 RARRES1 RBM34 RBP1 RCAN2 RCBTB2 REEP1 RGL1 RGS1 RGS5 RHOBTB3 RNASE6 RPS4Y1 SAMSN1 SCAND1 SCD SCG2 SCML1 SEC14L1
SELL SEPHS2 SERPINA1 SERPINF1 SLC19A2 SLC39A8 SLC4A4 SLCO2A1 SLCO4C1 SOCS1 SPARC SPARCL1 SPINT2 SPON1 SPRY1 SQLE SRPRA SYBU SYNGR2 TBC1D9 TFPI TFPI2 THAP11 THY1 TIMM9
TIMP1 TIMP3 TLR2 TMEM63A TMT1A TNFSF10 TNIK TNPO2 TNS3 TOMM20 TOX TPPP3 TRIB2 TSC22D1 TSPAN13 UCP2 VWF WFDC2 ZBTB20 ZFPM2 ZNF512B ZNF586

Gene list: KU-C103871
